TP63 (DataSet_01_328)
Homo sapiens, KnockTF

Method: differential expression after knockdown or knockout of a transcription factor or cofactor; direction is not given

Most changed genes, in the source's order (500):
DSG4, SAA1, MMP7, SERPINA3, BAMBI, LOXL2, GPRC5B, CFB, S100A8, IFI44, SERPINE2, PTGS2, INHBA, CYP24A1, IFI27, IFI6, SAA2, EPGN, TNC, ADAM19, PAPPA, NFE2L3, LCN2, BIRC3, LAMP3,
TNFAIP3, PIGR, TNFSF18, PI3, CDH2, CAPNS2, PTPRZ1, SERPINE1, MX2, PALMD, TFPI2, IL6, FN1, CA2, CXCL1, IL1A, ATP6V1B1, MIR21, CHST11, TRIM31, PLAUR, ITGA5, CYP2B6, BST2, KLK13,
ADAMTS12, SULT1E1, DCBLD1, PDCD1LG2, ALDOC, SEMA7A, IFI44L, SERPINB3, TAF9B, DENND10, HSPB3, MMP13, MELTF, ITGB6, IL7R, SGK1, TNFRSF11B, ACSL1, AMTN, H4C8, ACSS2, S100A9, RHOU, COL4A2, SERPINB4,
RAB27B, PPFIBP2, UCP2, TLR6, SPRR2A, SLC39A2, CYP4B1, MIRLET7A2, ID2, AMIGO2, PIK3R3, SYT11, SEMA6D, PDZK1IP1, C2orf76, C3, CASP1, APCDD1, SLC46A3, MMP9, CLTRN, TNF, IL20RA, MX1, PNLIPRP3,
FAM20C, TSPAN2, IVL, TMEM45B, EEIG2, RTP4, HPGD, TPST1, CSTA, VNN1, IER3, KRT1, PRODH, TMEM45A, CD274, KRT23, RNF141, FYB1, TMEM38B, MMP2, COL4A1, PLAT, TGM1, DIO2, VSNL1,
LAMC2, PAPSS2, PLA2G7, ERP27, LYPLA1, CXCL2, NRG4, PTPRJ, NRP2, TCEAL1, CAVIN3, CCDC80, FAM171A2, AKAP12, GRHL3, SLC44A4, PROKR2, ATP8B2, CCL20, NANOS1, VGLL1, IL1RN, ANKRD1, FASN, MGAT4A,
KDELR3, SLC2A12, DLEU1, RPTN, ATP1B1, FILIP1L, TGM2, CGN, GPX2, NUDT2, LYRM2, NOB1, ALDH3B2, UGCG, KRT15, ID4, SNORD12C, LSS, HSPB8, CCL28, ABLIM1, LYRM7, TNFRSF10B, RRAGC, ZC3H12A,
HECW2, ARHGDIB, FRY, CCL5, GPR15LG, SCNN1G, SLC27A2, TGFB2, PLCD3, FAM234B, C1S, HAPLN3, CEACAM7, MID1IP1, RGS2, CLEC2B, IDI1, COPZ2, ARLN, RAPGEFL1, HIGD2A, ANXA9, TSC22D3, MCAM, CRABP2,
TSPAN4, SNORD22, ARHGAP23, PDIA5, TLR1, MED11, ME1, POGLUT2, GLTP, SNORD52, SESN3, SNCA, FSTL3, FLRT2, PLA2G4A, EPHX2, TGFBR2, CARD6, KLK6, AXL, ZNF488, TSPAN8, STAC, PEG10, NAALADL2,
CAB39L, PBX1, C1GALT1, DBN1, MFGE8, SNORD4B, IGFBP3, GLB1L2, ABCA4, GPD1L, CAMK2D, TP53TG1, LIF, IGFL4, TNFSF15, SNORD43, KYNU, GTPBP8, THNSL1, IRAK2, ITGAV, HSPA13, GRIP1, ANAPC16, SNORA74A,
FBXW10, PMEPA1, TYW3, BTRC, LPIN1, HLA-DOB, CFAP68, OAS3, MPZL3, VMA22, ERI3, EID1, DPYSL2, SNORD21, MET, GJB2, SPINK5, FLOT2, KRT4, PXDN, CTDSPL, MIR15B, KCTD1, SVBP, SKP1,
ODAPH, SLCO4A1, NHEJ1, SNORD102, PPM1L, MMP1, SLC25A23, LRRC28, GGH, ST14, F3, OCLM, MIR301A, ORAI3, SCGB1A1, GTF2A1L, KCTD12, RAVER2, PLTP, RSAD2, SYDE2, PLD1, SNORD42A, DAP, GABRP,
MATN3, RALGAPA1, SNORD75, LRP2, RRAGB, SLC43A3, NMI, H2BC4, PLAU, GCLC, MYADM, RHBDL2, GXYLT2, NOS1, KRT3, SNORD4A, RIDA, GJC1, DOCK8, LARGE2, GLIPR1, FOXN3, LPCAT1, EVI2B, IL32,
VTI1B, DCAF11, UGDH, CD68, CCL2, CALU, APH1B, AP1M2, HEPHL1, BORCS7, TLCD4, ARL2BP, BLNK, CKAP4, ADAMTS15, IL1R1, KRCC1, FUT2, SNORA61, TXNDC17, ADGRE5, BLID, PLA2G5, BMPER, CROT,
NRP1, CHRNA5, ZNG1A, ANTXR2, FAM106A, STK16, PDK2, ERO1A, LIPH, SNORD26, ITM2C, PLEKHF2, MAOA, ABT1, MMD, TP53INP1, NUP210, ADRB2, THOC7, MUC4, MLLT3, ACYP2, SLC39A7, ADAM9, C5orf15,
RAP2A, L1CAM, ACY1, ADAM8, ZNF124, KIAA1191, LIFR, FST, MIR200C, FBXO27, PLEKHA6, ADI1, ARL15, ANKRD13C-DT, EIF4E3, SNRPA1, PON2, EIF4EBP2, EDN1, TPD52L1, FERMT2, PRKCH, NOP53, IKBKE, NEK11,
SNORD78, IGBP1, RPS6KA5, SNORD28, STEAP1, DBI, VPS35L, B4GALT1, LAMA3, AVEN, PTBP2, CILK1, CCDC25, CD14, SNORA38, SNORD36C, RPS27, SLC9A7, TTYH3, TRIM2, FZD2, POLR1D, SNORD58A, LSM5, SLC4A7,
RPS23, PRDM1, ECE1, GULP1, SLC7A7, HLA-F, FRAS1, NDUFA2, GOLM1, S100A6, CIDEB, ADRA1B, PACC1, IFNGR1, TMEM171, SNORD31, P2RY6, TGFBI, BLOC1S1, C6orf141, ABHD5, NEBL, ZDHHC2, RARRES1, SMAGP,
SLCO2A1, TAF12, ITGB5, PDGFD, SLC16A9, DCAKD, FBXW10B, GALNT5, GRAMD2A, SNHG12, PDIA4, QSOX1, PDLIM4, MFSD2A, RBPMS, TPCN1, STAG3L3, WEE1, TRIO, WBP2, CORO2A, RAB38, MVD, UFC1, SGCB,
ABCC3, NFIA, FZD3, CXCL6, MVK, ABRAXAS1, KLHL13, BTG2, UXS1, MAP1B, NUCB2, DNAL4, AGTPBP1, SNORD25, PIR, ZNF277, SLC1A3, RMND5A, CDIN1, COBLL1, DRC8, SNORD44, SNAP29, SRPX2, RPL10A
